Organism: Mus musculus
Source: Enrichr library RNAseq Automatic GEO Signatures Mouse
Set type: genes differentially expressed between conditions of a GEO RNA-seq study

Up-regulated or higher (250):
Trim71, Rest, Actn4, Tcf7l1, Pdia4, Ufsp2, Smarca1, Eno1b, Eno1, Arvcf, Ampd2, Peg3, Epb41l4a, Cherp, Gapdh, Ifitm1, Hmga1b, Jarid2, Calca, Gria3, Pitx2, Tmeff1, Id3, Kdm5b, Ak1,
Ehd1, Ccn2, Slc16a3, Col4a1, Rhbdf2, Gatad2a, Sdc2, Dppa5a, Ca13, Sulf1, Wwc2, Runx1t1, Ipo5, Ctsz, Serping1, Smtnl1, S100a11, Fgd4, Rbpms, Nid2, Ccnb2, Mcph1, Tpm2, Rif1, Hells,
Ercc6l2, Plxdc2, Cldn6, Ctbp2, Raver2, Supt16, Ccnd3, Rbp1, Ddb1, Stxbp2, Cep170b, Nasp, Sptbn2, Acly, Tcf7, Dicer1, Phlda3, Akap12, Tagln2, Cldn4, Gm4735, Gm3052, Tcerg1, Bub1b, Loxl2,
E2f4, Mkrn1, Plekhh2, Caps2, Uaca, Def8, Lgr4, Mdm2, Tmem72, Arrdc3, Palm3, Wwp2, Hdac6, Ptpn13, Mpg, Igsf9, Tgfb1i1, Ctsf, Zscan4a, Nr6a1, Pak1, Me2, Jpt2, Csnk1g2, Gtse1,
Evc2, Pdlim1, Tes, Chaf1b, Frzb, Emb, Vamp8, Slc2a1, Adap1, Syce2, Pramel39-ps, Dpp3, Ccnf, Arid3b, Gm17132, Igf2bp2, Cul4b, Ina, Trim2, Pim1, Dab2, Hmgb2, Nectin2, Dek, Stmn2,
Cdc34, Crtac1, Pmaip1, Aplp1, Spint2, Pak4, Hsp90aa1, Pramel49, Mgmt, Msh6, Shisa2, Fn1, Ptch2, Tjp2, Lig1, Ltbp1, Rab11fip4, H2-K1, Lin28a, Mcm4, Lsr, Ccn1, Epb41l2, Ctcf, Cdh11,
Snrpn, Taf5l, Gga2, Sall1, Reg2, Camkv, Mycn, Vangl1, Plin3, Aen, Mical1, Usp10, Gpc4, Atxn7l3b, Fzr1, Gsta4, Rcor2, Sf3b3, Twf2, Uhrf1, Dyrk3, Arhgef16, Klf2, Epop, Tuba1c,
Mybl2, Ung, Def6, Cyp26a1, Etl4, Wapl, Coil, Mapkapk3, Tpk1, B3gnt7, Timp3, Sorl1, Ccne1, Mvd, Trim28, Rnf220, Slc2a3, Pop1, Zc3h18, Sparc, Slc25a13, Ccng1, Eif1ad7, Flt1, Fbrsl1,
Nup62, Pign, Tmsb10, Hnrnpd, Igsf1, AC123873.1, Rps6ka1, Pard6b, Zfp125, Eif5, Cdh3, AC152063.15, Rai14, Mcm5, Scmh1, Rps6ka6, Epha2, Ctnnal1, Igf2bp1, Srrt, Col18a1, Map1s, Msh2, Xrcc5, Mov10,
Tsnax, Hmga1, Isyna1, Gldc, Pfkl, Stag1, Nup93, Flot2, Med16, Col5a1, Pkm, Rassf7, Cep89, Fblim1, Rpgr, Gm15459, Sall4, Mmp14, Alyreffm5, Ezr, Hmgxb4, Ptprk, Cecr2, Mtcl1, F11r

Down-regulated or lower (250):
Gpm6a Ddx25 Dner Tspan5 Atraid Ndufb9 Acsbg1 Slc5a3 Ccser2 Bhlhe40 Mettl22 Slc38a1 Inhbb Slc25a25 Serpine2 Ank2 Slc1a4 Lratd2 Tmem147 Ehd2 Ctnnd2 Gm13889 Mbnl1 Gtpbp2 Ccdc141
Eef2k Mfge8 Sema6d Flot1 Anapc16 Sall3 Derl1 Atp6v1g1 Phgdh Shc4 Mlc1 Stim2 Slc6a1 Gm7901 Gpt2 Gas1 Ptpra Cbx4 Ncam2 Olig1 2810459M11Rik Wars1 Cacna2d1 Acadl Mpc1
Slc7a1 Itga6 Phf10 Trps1 Emc7 Chl1 Cd63 Hoxa5 Ss18l2 Zcchc24 Crls1 Arhgef9 RP24-78F23.1 Shmt2 Necap2 Mdga2 Slc35f6 Igsf21 Tmcc3 Cdk17 Stard5 Mad2l2 Kif21b Sirpa Sars1
Bcas1 Srebf1 Yars1 Trib2 Cyb5r1 Tnik Stc2 Atp1b2 Ntrk2 Rhoq Hspb6 Fut9 Polr3h Grk3 Timp4 Ncan Sesn3 Bcan Itpr2 Klf15 Calcrl Vldlr Tbc1d31 Tcf4 Hrk
Barx1 Ttc9c Sox8 Slc7a5 Lmo3 Dpf3 Trib3 Reep3 Myc Lhfpl2 Gna13 Sez6l Gng12 Psph Ano6 Pcdh11x Chac1 Cox14 Rgs7 LHFP Cyrib Slc15a2 Epn2 Tbc1d20 Sh3d19
Inpp4b Nfia Thrsp Slc6a9 Emc4 Ptgds Ccdc136 Fam13c Fyn Maml2 Golph3 Kcne5 Cttnbp2 Slc16a2 Serinc5 Cntn1 Poldip2 Wif1 Cebpg Aph1a Dusp11 Ddit3 Ccdc107 Gmpr Kcnn2
Cdkn2d Ncald 1700066M21Rik Ndufs2 Mtss2 Rapgef3 Cpne8 Ninj1 Cebpb Prnp Pdlim5 Pcdhgb7 Prkcb Stat3 Uqcrq Gpd1 Rassf3 Ddrgk1 Zeb1 Pcdh10 Vav3 Tshz2 Ncam1 Skap2 Atf6
Tnc Chst2 Slc35b2 Mrpl9 Slc9a7 Aldoc Tmem183a Ptprz1 Txndc12 Arhgef2 Dhrs7b Slc38a3 Serpinh1 Mrps6 Commd7 Aldh3b1 Abcb6 Myo6 Dennd5a Gm12892 Acox1 Atf5 Gabrg1 Kcnd3 Rps19bp1
Angptl6 Ube2f Vegfa Ckb Mydgf Ndufv3 Grina Astn1 Alg1 BC064078 Klhl5 Dhrs7 Maf1 Slc25a17 Sec11c Slc25a18 Kcnn4 Krtcap2 Mcur1 Septin8 Lonp1 Mef2c Smad5 Atp1a2 Pacc1
Nptx1 Tsc22d4 mt-Co3 Letmd1 Gpm6b Adcyap1r1 Mknk1 Arl14ep Rit1 Syn2 Mtss1 Slc1a3 Cd44 Adcy8 Txn2 Brinp2 Smyd2 Epha5 Cnih4 Ptprm Neurl1b Brk1 Pik3r1 Rhbdd1 Dclk2

Gene set: Glial Progenitors Sox1 Positive GSE119480 2
Study: GSE119480
